Organism: Homo sapiens
Source: Harmonizome dataset LINCS L1000 CMAP Signatures of Differentially Expressed Genes for Small Molecules
Set type: small molecule perturbation
Association: gene-small molecule associations by differential expression of gene following small molecule perturbation
Measurement: gene expression by L1000 assay

Increased expression (253):
FOSB, NAV2, CCL18, MAFF, ATF4, CXCL2, DUSP4, CCL20, CCNG2, LPL, STK17A, WSB1, DDX10, EMP1, EREG, LGALS8, BGN, EGFL6, ASNS, GUSBP11, MMP14, PXN, TRIB1, POSTN, BTG3,
VPS37B, CD9, PDLIM4, IL13RA2, IGL, SCGB1D2, RRAGD, SPARC, LTB, BNIP3L, HLA-A, PTGS2, LAMB3, SEPTIN10, COL6A2, WDR45, HSPA13, KCNK1, ACVR1, AREG, RHOF, MMP11, IL1R1, JUNB, TACSTD2,
GFPT2, MMP10, IL6, SLC2A6, DUSP1, SGK1, PLAU, NDRG1, FOSL1, MYO1D, CD55, PHLDA1, DNMBP, STC1, BTG1, FOSL2, HK2, CXCL6, NPC1, GPRC5A, RIOK3, CCNL1, ARHGEF2, G0S2, MFAP2,
EGR3, MMP3, CTSL, HERPUD1, HMOX1, CD36, CREM, C5AR1, LRRC15, STX1A, SLCO4A1, GPR137B, MET, NAMPT, MAN1A1, ATP2B1, ADGRG1, POU2AF1, HBEGF, AMDHD2, ADGRE5, NR4A3, SFTPB, RBMS1, CLEC2B,
MAP1LC3B, PCK1, NR4A2, JAG1, DUSP6, RAB38, EGFR, GRB10, CD74, HLA-F, NEDD4L, SULF1, PLAT, CLDN3, SQOR, SAT1, HLA-E, RGCC, DDIT4, WIPI1, SARS1, PTX3, 1060P11.3, IL1A, S100A12,
CTSK, ZNF395, PAPSS2, HLA-G, OPTN, PPP1R15A, PTPN12, KDM3A, CCL2, PLEKHM1, TRIB3, VEGFA, GLS, COL6A1, TM4SF1, CSNK1E, COMP, AMPD3, SLC2A3, ITM2B, MTSS1, RGS3, LRP10, INAVA, H1-0,
CSGALNACT2, SDC4, IL4R, EPS8, ANGPTL2, UPP1, SERPINA1, XBP1, FNDC3B, TPBG, CXCL1, SLC39A8, S100A2, HLA-B, KLF6, LAMC2, SMOX, HBP1, COL9A3, MME, PFKFB3, BCL2A1, UBE2E3, COL11A1, ICAM1,
INHBA, LHFPL2, GAB2, PELI1, IER2, ITGA5, ISG20, RELB, TNIP1, SLC5A3, MCTP1, SPHK1, IER3, EPAS1, TREM1, BHLHE40, KLF4, JCHAIN, KLF5, GREM1, COL10A1, INPP1, SOD2, NIBAN1, PLAUR,
LIF, DUSP5, SOX4, VGLL4, CXCL3, EGR1, HMGA2, DHRS7, GOLM1, SWAP70, BIRC3, DNAJB9, DRAM1, NFKBIA, MMP9, SPAG9, IL24, ATF3, CXCL5, BMP2, LOX, MMP1, MMP13, NFIL3, IL11,
TSC22D1, PLIN2, MGLL, PNRC1, DDIT3, KDM7A, CRISPLD2, ASPN, CHI3L1, JMJD1C, MXI1, ZFP36, GEM, CXCL8, HLA-C, PCK2, TNFAIP6, TNFAIP3, MCL1, CD44, BDKRB2, ZC3H12A, FADS3, SIK3, SYNJ2,
CHST11, GFPT1, CEMIP

Decreased expression (86):
ACTG2 AGT ALDH3A1 ASCL1 ATP5MJ AURKA B3GNT1 BCHE BEX1 C7 CALD1 CCL19 CCNA2 CCND3 CDC25A CDH6 CDKN3 CHEK2 CLU CNN1 CTPS1 CXCL9 DACH1 DDB2 DES
DHRS2 EDN1 EFEMP1 EIF1AX ENC1 ERLIN2 FCGR1BP FHL1 FYB1 GCLC GINS1 GPX2 GSTM3 GTF2H5 HMGCS1 HSPB8 ID2 IDI1 ITGAE ITM2A KCTD12 LEPR LSM1 LSM4 MAD2L1
MATN2 MCAM MCM3 ME1 MEIS2 MS4A6A MSH6 MSMO1 NME4 NOP16 OLFML3 PAK1IP1 PCP4 POLE2 POP4 PRKCB PRPF4 PTGDS PUDP RARRES1 RBP1 RRP1B RRS1 SKP2 SRSF7
SUB1 TMEM14A TMEM97 TPM1 TRIAP1 TRIM14 TRIM22 TSEN2 UNG VRK1 WWC1

Set: BRD-A15079084_phorbol-12-myristate-13-acetate (PMA)_A549_6.0_h_10.0_um
